Organism: Homo sapiens
Source: Enrichr library RummaGEO DrugPerturbations 2025
Set type: genes differentially expressed after treatment with a drug or compound
Resource: https://rummageo.com/

Up-regulated or higher (665):
PGGHG, TMCC3, ANXA11, CAPN1, SMAD3, SMIM29, SPOCD1, RIN1, CHMP5, ATG16L1, LAMA4, ELMO3, RTN4R, ANKRD55, PLP2, BIRC3, PAQR5, BMP6, KCNK6, RASA2, TPM4, GBP2, FOXB1, FBXO6, PRNP,
ASMTL, SERPINE1, DNAAF9, MAN2A1, LGALS3, LDLRAD2, INPP5K, CLIC3, MINDY2, TMEM61, PLAC9, GCSAM, TOX2, SYF2, ADCY4, PLCG2, MPHOSPH6, MROH7, PTGDS, SLC9A7, CMTM4, REXO2, ARC, ITGA3, RHBDF2,
PRSS55, N4BP3, IKZF3, PGF, ITGAX, INSL3, FSTL3, ZNF83, RAC2, R3HDM4, TRAF1, MCTP1, POLD4, DRAP1, ABRAXAS1, PRAF2, TPCN1, FYCO1, THBD, FNBP1, CLDN12, ANKRD29, RAPH1, PRDX5, NDRG1,
PPP1R13L, COG5, ZFAND1, PDE2A, MAPK11, LTBP3, EDEM2, LRRC23, BEAN1, SH3BP2, PIP4P2, PTAFR, ORM1, ITGA5, ZBTB7A, IRAK2, TRABD2A, KLF6, P2RY2, TBKBP1, PEAR1, CRAT, PDE9A, CAMK2N1, APOL6,
PDZD7, COL16A1, S100A7, ERC2, RICTOR, KDSR, KLF10, YPEL5, CLDN4, DNASE2, CAPN2, CEACAM21, ETS1, SERPINB7, PITPNM2, TPRA1, SLCO4A1, BHLHE40, CAMTA2, SFXN3, EBI3, CASP4, SH2D3C, TTC7B, NECTIN4,
SLC25A43, IL6R, NGFR, PXDN, DEFB1, PALM, FERMT2, HAGHL, SLC7A8, TBC1D9, A2ML1, SNX8, SUN1, PTTG1IP, VSIR, CD276, CLDND1, UNC5A, SERPINB1, CIMAP1B, IL32, MYL2, FOXK1, CAV2, CD55,
EHD1, PDIA5, RFTN1, SPAG4, PACC1, ALS2CL, BCAR3, PRX, BMAL2, OGA, JARID2, ATOSB, TTLL3, SYNE3, DOK7, AMOTL2, GM2A, VEGFA, WNK4, GPSM1, VIPR2, TRPV3, BTN3A1, HIVEP2, FLNA,
ENDOU, TFPI2, RRAS, SEMA3B, MBOAT2, NPC1, USP12, SCNN1A, ELL2, SYNGR3, CCDC88B, PCED1B, BAIAP3, PLCXD2, BMP2, CELSR1, NATD1, SEMA3G, PRKCD, FGD6, SPIRE1, MTSS1, MOV10L1, PAQR7, PAX8,
TRAF5, MID2, CXorf38, SNX9, TNNT2, C3orf52, COXFA4L3, KCTD19, TGM2, C11orf68, ARL8A, AP3S1, LVRN, PMM1, SLC16A3, COQ10B, RRAGD, PLA2G4C, CHST1, DHRS7, ASAP2, SPIN4, COL6A2, SAMD8, ITGB1,
NFKB2, PDLIM7, EGFL7, DLC1, SOCS2, FAHD2B, VSIG2, PYGB, GRID1, HEXB, GALNT3, IL15RA, NGEF, NGRN, CCND1, IRF1, RHOF, GLS2, S100A10, PRICKLE1, MMACHC, CALCOCO2, LAYN, PFKFB2, EFHD2,
IL13RA2, SNED1, ZFP36, LYST, NOTCH2NLB, TTC7A, CALU, LTBP4, PHLDA2, EXD3, NYAP1, NT5M, GAA, PDLIM1, POU6F1, SEMA4B, ACTG1, YPEL3, MAPRE2, MMEL1, SEZ6L2, SQOR, UNC13D, METRNL, PKD1L2,
DAND5, RALB, CDK5R2, RUSC2, RIOK3, ZNF185, UBE2H, PTPRJ, TM4SF19, WIPI1, TTYH2, PPM1J, VAT1, LAMC2, PDGFA, NPIPB8, KLHL30, B3GNT3, RPS6KA2, KRT19, ANXA5, STN1, TNFAIP2, KCNQ2, CALB2,
ARHGEF10L, SLC8B1, RGPD1, OR13J1, RASA4B, AHNAK2, SYT7, TMED7-TICAM2, SLC15A4, EFNB1, SERPINB6, SLC39A13, VCL, EDEM1, SMAGP, CDYL2, LETMD1, KIAA1549L, TSPAN4, UGCG, AZIN2, EPHA2, MGLL, RNF215, EML2,
ALDH3B1, TLR9, IL15, NBPF15, PORCN, CELA2A, OAF, RND1, DNASE1L1, PRSS22, TAPBP, WIPF3, PLIN5, FUT3, ANXA3, PLD3, TRIP10, NINJ1, ZNF277, NR3C1, MICAL2, ANXA1, SOD2, LHX5, FLYWCH1,
PCDH1, MYO1E, RNPEPL1, FCRLB, WNT7B, SPTBN4, C11orf96, LIF, KDM1B, ARHGEF18, PLEKHB2, SH3RF3, ALOXE3, DPP9, MMP1, ITPR3, PPM1F, FAM114A1, CD68, RAPGEF3, LPP, PLEKHG5, HRNR, GLRX, PDGFB,
BMP2K, ABLIM3, GPIHBP1, AZGP1, PTPN12, ERO1A, ZNF449, TMEM255B, ANXA2, GIPR, CD47, RTN2, GDPD5, CLMN, LRRFIP2, ARF4, BEX4, PLGRKT, ATP2B4, NOXA1, L1CAM, GOLT1B, STK39, ALAS1, MYL12A,
IGFBP6, PXYLP1, LAMB3, TRIOBP, SERPINE2, TMEM171, TNNI3, SMTNL1, GDI1, KLF7, ADGRE5, JAK1, FBXO32, BAIAP2L1, FOXO1, TIMP1, FHIT, MBNL2, RHBDD1, HLA-F, ITPK1, PLEKHM3, CATSPER1, GOLGA7B, SAMD4A,
CD59, ITPKA, DMRTA1, CAPRIN2, ZNF395, ARHGEF2, DENND3, EPS8L2, PNPLA2, FLNB, SCEL, PLAUR, EEF1A1, PHYHD1, SLC25A27, GLI2, ELK4, ELOVL1, HS1BP3, TIMP2, EMP1, UBE2J1, CLMB, SNTG2, FFAR1,
C19orf33, CDKN2D, ULK2, FMNL3, SEC14L2, GPATCH2L, RHOC, IFITM2, ACAD11, ZMIZ2, MICAL1, THSD4, NKAP, SEMA7A, RNF19B, LHFPL2, TNFRSF12A, EPAS1, PTPRM, MAMLD1, RGPD8, IFNGR2, STX16, RAB42, BMERB1,
PRKAB2, TRIM8, INF2, KCNN1, VPS37D, SH3KBP1, MAP2K5, MOB3C, B4GALT1, PLSCR3, PXMP2, HMGN4, RNASEH2A, PITPNC1, BCL10, CIB1, NBR1, CYP2S1, CDH15, CD22, SBNO2, SLCO1B1, KDELR3, MN1, TXN2,
RBAK-RBAKDN, SYNPO, ESYT3, PTAR1, TMEM8B, KCNK5, TMEM68, FRMD4B, CREG2, HEBP1, EFEMP2, DVL1, CYB5R3, INPP1, SFTPA2, ALPP, ITGB5, SEC24D, ZDHHC9, MEAK7, SELENOM, CARMIL3, SH3GLB1, ALX3, HLA-E,
SGPP1, NMRK1, MAP1LC3A, RASSF3, SH3TC1, PLD2, TMSB4X, ENDOD1, OR3A2, FHL2, P4HA2, YPEL4, COX6B2, WASL, SP6, SH3BGRL3, ALPK1, P2RX4, OCRL, RIMS3, REEP6, PJA2, PAEP, WDR72, PPARG,
TGFA, SPINT1, GPC1, KLF13, IL4R, SOCS3, LY6D, KRT34, RAB32, PRKAG2, TTC39A, TNFRSF10B, CD300A, ADA, PTK6, FXYD5, ZYX, ANKRD24, ULBP2, TMC6, RIMKLB, ABTB1, PKN1, GAB2, TSPAN9,
NIPA1, PHYKPL, ITGB4, GABRE, MLPH, PDLIM5, ACVRL1, LRSAM1, ID1, AREG, CTRC, RAB11FIP1, NAALADL1, STBD1, ASIC4, OSBPL5, TMEM42, HMGA1, PTK2B, DOCK6, ADAMTSL5, LACTB, MMAB, RGS17, IL1A,
EHBP1L1, MAP4, SCARF1, ROBO4, RGPD2, VPS28, GUCA1B, TMEM265, PLXND1, WWC2, ALKAL1, TRPT1, KRT7, WBP2, RIPOR1, PLCB3, SH3PXD2A, FZD4, ECM1, PREX1, PTPRN, USP25, QSOX1, RHBDF1, KLC3,
RASA3, LATS2, ZBTB46, FBLN2, ATG9B, NLRP1, SERTAD2, PRAG1, SLC22A15, CPM, STEAP3, IFITM3, FLNC, FAM110C, CDCP1, HPCAL1, CD274, GOLT1A, HLA-A, JAG1, FLII, TANC2, TOMT, TCF7, TNIP2,
TRIM47, SBF2, TSNARE1, KDM7A, MDFI, ETHE1, TNIP1, MOCOS, PAQR3, CSF2, MAGED2, MEF2D, LMBR1L, BACC1, RBMS1

Down-regulated or lower (515):
ABCB4, ABCB6, ABCF1, ABCF2, ACBD7, ACIN1, ACSS1, ACTL6A, ADAMTSL1, ADGRF3, ADH1A, ADH7, ALPK3, ANKFY1, ANKRD44, ANP32A, APOD, AQP2, ARHGAP35, ARID2, ARL6IP1, ARMC6, ARSH, ASB9, ATP13A1,
ATP6V0E2, ATRIP, B9D2, BBOX1, BIRC5, BRCA2, BRCC3, BRI3BP, C19orf47, C2CD3, C4orf54, C9orf152, CABP1, CACNA1E, CADM1, CALCR, CBLN1, CCAR1, CCAR2, CCDC138, CCDC150, CCDC160, CCDC177, CCDC34, CCDC47,
CCN4, CCNB1, CCNB2, CCND3, CCNF, CDC14A, CDC6, CDCA2, CDK2AP1, CDK4, CDKN2C, CENPM, CENPN, CENPO, CEP72, CFAP119, CFAP410, CHAF1A, CHCHD7, CHD3, CHDH, CHL1, CHRNA5, CHURC1-FNTB, CILK1,
CISD2, CLN3, COL3A1, COQ2, CORT, CPO, CPSF7, CREBBP, CTCF, CTDSPL2, CTSV, CUEDC1, CUL1, CXCL10, CXCL9, CXCR4, CYB5B, CYP51A1, DBF4, DBF4B, DBH, DBI, DCTN1, DCTPP1, DDIAS,
DDX18, DDX23, DDX3X, DEPDC1B, DGAT2L6, DGCR6L, DHCR24, DHFR, DHX37, DHX9, DIRAS3, DLX1, DNAJA1, DOK7, DOP1A, DSG4, DSPP, DYNC2I2, EARS2, ECHS1, EDRF1, EI24, EIF2B4, EIF4EBP2, ELMO1,
ELP6, ENHO, ENPP3, ENSA, EOMES, EPHA4, EPHB1, ERAL1, ERCC6L, ERMN, ESCO2, ESR2, ETV1, EXOG, EYA1, FAABTP, FAM13B, FAM13C, FBXL19, FBXO9, FBXW10, FGFBP2, FIGNL1, FIZ1, FOXD4,
FOXM1, FOXN4, FOXP1, FOXRED1, FREM1, FSAF1, FUS, FXN, FZD1, GABRB2, GEMIN4, GEMIN5, GID8, GIMAP6, GINS2, GJB7, GLYATL1, GLYATL2, GLYR1, GPER1, GPNMB, GPR151, GRAP2, GRHL2, GRXCR2,
GTF2I, GTF3C2, GTF3C5, GTSE1, GUCY1A1, H1-5, H2AC11, H2AX, H2AZ1, H2AZ2, H2BC11, H2BC12, H2BC17, H3C13, H3C7, H4C15, HCFC1, HILPDA, HIRA, HIRIP3, HMGB3, HNRNPA0, HNRNPA2B1, HNRNPA3, HNRNPK,
HNRNPM, HNRNPR, HORMAD2, HS3ST5, HSPA14, ID3, IDI1, IGFBP5, IKBKE, IL1RAPL2, IL27, INKA2, ITGAV, ITLN2, ITPRID1, JMJD8, KBTBD13, KBTBD8, KCNE3, KCTD1, KDM3B, KDR, KHSRP, KIF18A, KIF18B,
KIF24, KIF4A, KIF7, KIFC1, KLF1, KPTN, KRR1, LANCL2, LAP3, LARS2, LASP1, LCE1B, LFNG, LGR5, LHFPL1, LIMK2, LIN7A, LMBR1, LMNB1, LRIG1, LRIT3, LRR1, LSM5, MACC1, MAPRE2,
MARCKSL1, MBNL3, MCIDAS, MEA1, MEIS1, MGAM, MKI67, MLEC, MLLT1, MORC1, MPC2, MPDU1, MPO, MROH8, MRPL57, MTA2, MTMR1, MUC19, MUC7, MUCL1, MVK, MYBL2, NCAPH, NEK10, NEURL4,
NME1, NMUR2, NR2F2, NRM, NUDT13, NUDT15, NUP153, NUP205, NUP35, NUP62, NXF1, OAS3, OIP5, OOSP1, OR2B2, OR5M11, OR6C74, OR9Q1, ORC6, OSGEP, OTOP1, PATZ1, PAX7, PAXIP1, PBRM1,
PCDHA3, PCDHB12, PCDHGB4, PCDHGC4, PCNA, PCNT, PCSK9, PEG10, PGCKA1, PGP, PHACTR3, PHB1, PHF12, PIERCE1, PIF1, PIK3C2G, PIK3R3, PILRB, PIMREG, PLCB1, PLCH1, PLEKHS1, PLK1, PLSCR5, PNRC2,
POLD2, POLE, POLE3, POLK, POLR3H, PPFIA2, PPM1D, PPP4R2, PPP4R3A, PRC1, PRDM11, PRKX, PRPF8, PRR15L, PSMD5, PTH2R, PTMS, PTPMT1, PTPRZ1, RAB30, RAB33B, RAB40C, RABIF, RAD21, RAD51C,
RAN, RAVER1, RBBP8NL, RBM23, RCC2, RECQL4, RERG, REV3L, RFC2, RGS7BP, RHNO1, RIMKLA, RMI1, RNASEH2C, RNF144B, RNF34, RPS26, RTKN2, RYR3, SACK1D, SEMA3D, SEPHS1, SERPINA9, SERPINI2, SERTAD4,
SETD1A, SFMBT1, SFXN5, SIPA1L3, SIVA1, SKA2, SKA3, SLC12A2, SLC25A10, SLC27A6, SLC28A1, SLC45A1, SLC4A2, SLC4A8, SLC6A18, SLC9A4, SMC1A, SMC4, SMPD4, SMPDL3B, SNAPIN, SNRNP200, SNRNP25, SNRPD3, SOAT2,
SORT1, SOSTDC1, SOX15, SOX2, SPARCL1, SPATA33, SPDL1, SPTBN1, SRCAP, SREK1, SRRT, SRSF1, SRSF3, SRSF9, STARD7, STIM2, STOX1, STXBP4, SUCLA2, SUMO2, SUPT6H, SUV39H1, SUV39H2, SV2C, SYT8,
TAMALIN, TARBP2, TARDBP, TBC1D9B, TBXAS1, TCHH, TEX9, TFAM, TFDP1, TFF3, TGIF2, THAP11, THAP12, THBS1, THBS4, THOC3, TICRR, TIMCC, TIMELESS, TIMM13, TIMM17A, TIMM21, TIMM8B, TK1, TM7SF2,
TMEM131L, TMEM217B, TMEM97, TMPO, TMSB15B, TMT1A, TMX1, TNFRSF11B, TNFSF18, TNFSF4, TOP3A, TOPBP1, TP73, TPI1, TPX2, TRAIP, TRIM2, TRIM24, TRIM26, TROAP, TSHZ1, TSNAXIP1, TTYH3, TUBA1B, U2AF2,
UBR3, UBR7, UBTD2, UCP2, UGT2B15, UGT2B17, UHRF1, UPF3A, USH2A, USP22, USP37, UTP20, VAV3, VIT, VRK1, VWF, WDR6, WIF1, WRAP53, WWOX, XPO1, XRCC6, XXYLT1, ZACN, ZBED3,
ZBTB40, ZC3HAV1, ZCCHC10, ZFX, ZKSCAN2, ZNF195, ZNF232, ZNF3, ZNF346, ZNF48, ZNF512B, ZNF577, ZNF620, ZNF664, ZWINT

Set: GSE135686 2 V 3 ETOMOXIR HUMAN
Study: GSE135686
